Organism: Homo sapiens
Source: Enrichr library LINCS L1000 Chem Pert
Set type: genes differentially expressed after treatment with a drug or compound
Resource: https://clue.io/

Up-regulated or higher (120):
- COX7A2 (cytochrome c oxidase subunit 7A2)
- CLCNKB (chloride voltage-gated channel Kb)
- IER3IP1 (immediate early response 3 interacting protein 1)
- PPIA (peptidylprolyl isomerase A)
- GOLGA2 (golgin A2)
- SNAPC3 (small nuclear RNA activating complex polypeptide 3)
- LZTS1 (leucine zipper tumor suppressor 1)
- ARHGEF16 (Rho guanine nucleotide exchange factor 16)
- SQLE (squalene epoxidase)
- SIRT3 (sirtuin 3)
- DNAH9 (dynein axonemal heavy chain 9)
- KLHL26 (kelch like family member 26)
- SPINK2 (serine peptidase inhibitor Kazal type 2)
- UBR7 (ubiquitin protein ligase E3 component n-recognin 7)
- MEAK7 (MTOR associated protein MEAK7)
- APOE (apolipoprotein E)
- LIMCH1 (LIM and calponin homology domains 1)
- NRF1 (nuclear respiratory factor 1)
- PCLAF (PCNA clamp associated factor)
- KRT5 (keratin 5)
- DTX2 (deltex E3 ubiquitin ligase 2)
- WNT7A (Wnt family member 7A)
- LMF2 (lipase maturation factor 2)
- IFNW1 (interferon omega 1)
- RFPL2 (ret finger protein like 2)
- PRKCI (protein kinase C iota)
- DYNC1LI2 (dynein cytoplasmic 1 light intermediate chain 2)
- KRT31 (keratin 31)
- EPS15 (epidermal growth factor receptor pathway substrate 15)
- ALOX5AP (arachidonate 5-lipoxygenase activating protein)
- TCF12 (transcription factor 12)
- LRP3 (LDL receptor related protein 3)
- PYGL (glycogen phosphorylase L)
- RPL18 (ribosomal protein L18)
- IL22RA1 (interleukin 22 receptor subunit alpha 1)
- HCCS (holocytochrome c synthase)
- DTNA (dystrobrevin alpha)
- RREB1 (ras responsive element binding protein 1)
- PODXL (podocalyxin like)
- BET1 (Bet1 golgi vesicular membrane trafficking protein)
- COX7B (cytochrome c oxidase subunit 7B)
- POU4F2 (POU class 4 homeobox 2)
- NQO2 (N-ribosyldihydronicotinamide:quinone dehydrogenase 2)
- GNA15 (G protein subunit alpha 15)
- KCNJ12 (potassium inwardly rectifying channel subfamily J member 12)
- ITGA2B (integrin subunit alpha 2b)
- ANK2 (ankyrin 2)
- PRR14 (proline rich 14)
- PKLR (pyruvate kinase L/R)
- EDA2R (ectodysplasin A2 receptor)
- NOX4 (NADPH oxidase 4)
- GYG2 (glycogenin 2)
- WSB2 (WD repeat and SOCS box containing 2)
- PDE4DIP (phosphodiesterase 4D interacting protein)
- SOX11 (SRY-box transcription factor 11)
- NR4A3 (nuclear receptor subfamily 4 group A member 3)
- KLF15 (KLF transcription factor 15)
- HUNK (hormonally up-regulated Neu-associated kinase)
- APOOL (apolipoprotein O like)
- LDB3 (LIM domain binding 3)
- PLSCR2 (phospholipid scramblase 2)
- FASTKD5 (FASTK mitochondrial RNA regulator 5)
- MEIS3P1 (Meis homeobox 3 pseudogene 1)
- GUF1 (GTP binding elongation factor GUF1)
- REEP4 (receptor accessory protein 4)
- DUSP6 (dual specificity phosphatase 6)
- HAVCR1 (hepatitis A virus cellular receptor 1)
- RPA1 (replication protein A1)
- NBR1 (NBR1 autophagy cargo receptor)
- ITGB5 (integrin subunit beta 5)
- PPIE (peptidylprolyl isomerase E)
- ATP2B1 (ATPase plasma membrane Ca2+ transporting 1)
- MT1G (metallothionein 1G)
- PRX (periaxin)
- CAPN10 (calpain 10)
- HTR5A (5-hydroxytryptamine receptor 5A)
- ISYNA1 (inositol-3-phosphate synthase 1)
- ARL6IP4 (ARF like GTPase 6 interacting protein 4)
- CAPRIN1 (cell cycle associated protein 1)
- RTN3 (reticulon 3)
- KDM5B (lysine demethylase 5B)
- TBC1D1 (TBC1 domain family member 1)
- NCR3 (natural cytotoxicity triggering receptor 3)
- VEGFA (vascular endothelial growth factor A)
- CTBP2 (C-terminal binding protein 2)
- XBP1 (X-box binding protein 1)
- CBLL1 (Cbl proto-oncogene like 1)
- IFNA14 (interferon alpha 14)
- SLC29A1 (solute carrier family 29 member 1 (Augustine blood group))
- MAP2K2 (mitogen-activated protein kinase kinase 2)
- PPP1R14B (protein phosphatase 1 regulatory inhibitor subunit 14B)
- AKAP13 (A-kinase anchoring protein 13)
- MTMR7 (myotubularin related protein 7)
- NPEPL1 (aminopeptidase like 1)
- TALDO1 (transaldolase 1)
- PRNP (prion protein (Kanno blood group))
- PPFIBP2 (PPFIB scaffold protein 2)
- GAPDH (glyceraldehyde-3-phosphate dehydrogenase)
- PLXNA1 (plexin A1)
- JUN (Jun proto-oncogene, AP-1 transcription factor subunit)
- BAD (BCL2 associated agonist of cell death)
- TANC2 (tetratricopeptide repeat, ankyrin repeat and coiled-coil containing 2)
- BTD (biotinidase)
- MAP7D1 (MAP7 domain containing 1)
- SPPL2B (signal peptide peptidase like 2B)
- BMP3 (bone morphogenetic protein 3)
- ZNF468 (zinc finger protein 468)
- ZNF821 (zinc finger protein 821)
- ULK2 (unc-51 like autophagy activating kinase 2)
- YIPF1 (Yip1 domain family member 1)
- CYP2R1 (cytochrome P450 family 2 subfamily R member 1)
- SERPINB13 (serpin family B member 13)
- SRC (SRC proto-oncogene, non-receptor tyrosine kinase)
- SLC30A10 (solute carrier family 30 member 10)
- IGHMBP2 (immunoglobulin mu DNA binding protein 2)
- NFIB (nuclear factor I B)
- NRXN2 (neurexin 2)
- LAMP2 (lysosome associated membrane protein 2)
- COL1A2 (collagen type I alpha 2 chain)
- ZNF83 (zinc finger protein 83)

Down-regulated or lower (58):
RPP38, AMZ2, CHIC2, CREBBP, ARHGAP25, PVRIG, BTC, COL8A1, DCAF6, EHD1, HCG4, TIMM9, STX1A, PTPN6, ARHGAP15, EPHA3, ESRRA, DPY19L2P2, ERG, GZMB, CHMP6, AKT3, FKBP4, AGRN, GOLPH3L,
NALF2, PUM2, PRDM16, BEND5, DNAH3, DHRS2, APLNR, CIB2, CEP83, ADGRB3, ATRX, ADM, DENR, EVA1B, AMT, ASGR2, ANK2, ARTN, ESS2, CAPRIN2, DNAJC4, C6orf62, APOC4, NMT1, CAMKK2,
H2BC12, DEPDC5, BIRC5, DICER1, RAE1, NCAPD2, H2AC11, ANXA2P2

Set: CPC006 RKO 6H-niclosamide-10.0
